Gene set: CRCGN016_MCF10A.TP53.M_24H:A05
Species: Homo sapiens
Database: Harmonizome dataset Carcinogenome Chemical Perturbation Carcinogenicity Signatures
Description: DMSO perturbation at 24 h in MCF10A.TP53.M (Carcinogenome)
Set type: small molecule perturbation
Association: gene-small molecule perturbation associations by differential expression of gene following small molecule perturbation
Measurement: gene expression by L1000 assay

Increased expression (5):
IGFBP3, PRKCH, CHEK1, CDCA4, FBXL12

Decreased expression (8):
- ADH5 (alcohol dehydrogenase 5 (class III), chi polypeptide)
- MAPK13 (mitogen-activated protein kinase 13)
- ITGAE (integrin subunit alpha E)
- PSMB8 (proteasome 20S subunit beta 8)
- SLC7A5 (solute carrier family 7 member 5)
- COTL1 (coactosin like F-actin binding protein 1)
- P2RX5 (purinergic receptor P2X 5)
- CARMIL1 (capping protein regulator and myosin 1 linker 1)
